Set: CPC009 PC3 24H-BRD-A16820783-10.0
Species: Homo sapiens
Database: Enrichr library LINCS L1000 Chem Pert
Set type: genes differentially expressed after treatment with a drug or compound
Resource: https://clue.io/

Up-regulated or higher (33):
- CYP2R1 (cytochrome P450 family 2 subfamily R member 1)
- KRIT1 (KRIT1 ankyrin repeat containing)
- ADH5 (alcohol dehydrogenase 5 (class III), chi polypeptide)
- RETREG2 (reticulophagy regulator family member 2)
- CLDN7 (claudin 7)
- ACLY (ATP citrate lyase)
- TNK2 (tyrosine kinase non receptor 2)
- ATP2B1 (ATPase plasma membrane Ca2+ transporting 1)
- ARID1A (AT-rich interaction domain 1A)
- ACAA2 (acetyl-CoA acyltransferase 2)
- COPZ2 (coat protein complex I subunit zeta 2)
- SGF29 (SAGA complex associated factor 29)
- PGM1 (phosphoglucomutase 1)
- SMYD3 (SET and MYND domain containing 3)
- CTBS (chitobiase)
- PPIG (peptidylprolyl isomerase G)
- WSB2 (WD repeat and SOCS box containing 2)
- MCM3 (minichromosome maintenance complex component 3)
- CDC14A (cell division cycle 14A)
- DTNB (dystrobrevin beta)
- EMC7 (ER membrane protein complex subunit 7)
- SMNDC1 (survival motor neuron domain containing 1)
- ABCD3 (ATP binding cassette subfamily D member 3)
- ARG2 (arginase 2)
- CSNK1G2 (casein kinase 1 gamma 2)
- PHKB (phosphorylase kinase regulatory subunit beta)
- SPDL1 (spindle apparatus coiled-coil protein 1)
- CHD7 (chromodomain helicase DNA binding protein 7)
- DAPK1 (death associated protein kinase 1)
- AGRN (agrin)
- AQP1 (aquaporin 1 (Colton blood group))
- CYB5B (cytochrome b5 type B)
- KLHL21 (kelch like family member 21)

Down-regulated or lower (21):
- CDS1 (CDP-diacylglycerol synthase 1)
- HFE (homeostatic iron regulator)
- CNOT4 (CCR4-NOT transcription complex subunit 4)
- SYPL1 (synaptophysin like 1)
- CDK4 (cyclin dependent kinase 4)
- MAPKAPK2 (MAPK activated protein kinase 2)
- ANAPC5 (anaphase promoting complex subunit 5)
- C6orf62 (chromosome 6 open reading frame 62)
- NTRK2 (neurotrophic receptor tyrosine kinase 2)
- CEP97 (centrosomal protein 97)
- LSR (lipolysis stimulated lipoprotein receptor)
- RUVBL1 (RuvB like AAA ATPase 1)
- AMD1 (adenosylmethionine decarboxylase 1)
- TRIM2 (tripartite motif containing 2)
- TM9SF1 (transmembrane 9 superfamily member 1)
- CALY (calcyon neuron specific vesicular protein)
- CDKN1A (cyclin dependent kinase inhibitor 1A)
- DUSP3 (dual specificity phosphatase 3)
- BLK (BLK proto-oncogene, Src family tyrosine kinase)
- MYL9 (myosin light chain 9)
- CDT1 (chromatin licensing and DNA replication factor 1)
